Gene set: CPC016 NPC 24H-chloroxine-10.0
Species: Homo sapiens
Database: Enrichr library LINCS L1000 Chem Pert
Set type: genes differentially expressed after treatment with a drug or compound
Resource: https://clue.io/

Up-regulated or higher (29):
KLHL26, SYNGR3, AOX1, PTK2B, ASPH, GYS1, CACNB2, KAZALD1, NRG1, ADAMTSL3, AMZ2, KRT8P12, DTL, NALF2, BCLAF1, ESR1, AOAH, PKP3, IFNA2, ERG, ATP2B3, FAM13B, BRD3OS, APOE, SKIC2,
NUP93, ACO2, IGF1R, EGR1

Down-regulated or lower (29):
- AP1S1 (adaptor related protein complex 1 subunit sigma 1)
- ATF4 (activating transcription factor 4)
- ATXN2L (ataxin 2 like)
- AXIN1 (axin 1)
- CDC20 (cell division cycle 20)
- CDK1 (cyclin dependent kinase 1)
- CPNE6 (copine 6)
- CR2 (complement C3d receptor 2)
- ERC2 (ELKS/RAB6-interacting/CAST family member 2)
- IARS2 (isoleucyl-tRNA synthetase 2, mitochondrial)
- MPZL1 (myelin protein zero like 1)
- NCR3 (natural cytotoxicity triggering receptor 3)
- NFIB (nuclear factor I B)
- NQO2 (N-ribosyldihydronicotinamide:quinone dehydrogenase 2)
- PGAM1 (phosphoglycerate mutase 1)
- PLXDC1 (plexin domain containing 1)
- PLXNA1 (plexin A1)
- PODXL (podocalyxin like)
- RASA1 (RAS p21 protein activator 1)
- RFPL2 (ret finger protein like 2)
- RPL18 (ribosomal protein L18)
- SEC63 (SEC63 protein translocation regulator)
- SIKE1 (suppressor of IKBKE 1)
- SLC22A1 (solute carrier family 22 member 1)
- SLC29A1 (solute carrier family 29 member 1 (Augustine blood group))
- SLC30A10 (solute carrier family 30 member 10)
- SLC3A2 (solute carrier family 3 member 2)
- SRPK3 (SRSF protein kinase 3)
- TJP1 (tight junction protein 1)
